Set: MGS390 Human biceps after 12wk resistance training male v female GSE24235
Species: Homo sapiens
Database: Enrichr library SysMyo Muscle Gene Sets
Study: GSE24235
Set type: genes differentially expressed in disease samples or models against controls
Resource: http://sys-myo.rhcloud.com/

Down-regulated or lower (7):
- ALPK2 (alpha kinase 2)
- XIST (X inactive specific transcript)
- KDM6A (lysine demethylase 6A)
- EIF2S3 (eukaryotic translation initiation factor 2 subunit gamma)
- TPRG1 (tumor protein p63 regulated 1)
- PUDP (pseudouridine 5'-phosphatase)
- EIF1AX (eukaryotic translation initiation factor 1A X-linked)
